# Fenofibrate-215 mg/kg in Corn Oil-Rat-Kidney-3d

Organism: Rattus norvegicus
Source: Enrichr library DrugMatrix
Set type: genes differentially expressed in rat or human cells and tissues after a compound
Resource: https://ntp.niehs.nih.gov/drugmatrix/

Up-regulated or higher (262):
Upb1, Rwdd4, Zfand6, Ddi2, Akr7a3, Hk1, Timm8a1, Uba2, Cox18, Acyp1, Ciao2b, Acadl, Fhl1, Gstp1, Glyatl2, Kcna2, Dhdds, Wls, Hif1a, Jade1, Prkar2a, Atp2b1, Itpa, Src, Spp1,
Tns1, C7h8orf82, Ccl6, Pkd2, Emc3, Ca2, Pgcka1, Hmgn1, Araf, Chmp5, Pabir1, Farsb, Atp5mc3, Larp4b, Acsl1, Ipo7, Esd, Mdh2, Ldha, Kdelr1, Son, Pcmtd2, LOC103690178, Rnasek, Vnn1,
Pacc1, Immt, Atp6ap2, Shmt2, Ibsp, Grpel1, Abt1, Kgd4, Popdc2, Ehhadh, Klk1b3, Acox1, Rnf181, Tspan3, Acss2, Rfc1, Lyplal1, Ddx6, Spop, Cnn3, Ivns1abp, Tmem82, Auh, C1qbp, Psmd5,
Tceal8, Psma4, Sptlc1, Rnls, Smad5, Ankrd13c, Tln2, Stard7, Etfb, Tgoln2, Kmo, Hadh, Usp33, Vps51, Tmem176a, Rps10, Rrp7a, Pcbp1, Bcap31, Pex5, Acaa1b, Decr1, Ptpn7, Sorbs1, Clpx,
Tpt1, Pxmp4, Fcgrt, Rhog, St3gal6, Mrps5, Hdip1, Rps20, Uqcrh, Cnot10, Tmem11, Pck1, Rpl6, Osgin1, Sdcbp, Adhfe1, Mecom, Acsl3, Lamtor2, Psmc1, Abhd8, Hadhb, Spon2, Glul, Nme2,
Ankrd10, Cpt1a, Slc4a4, Ndufs2, Cela1, Slc25a30, Ldhal1, Nptxr, Rps3a, Psma6, Tm9sf2, Rab21, Rreb1, Ubl3, Hacl1, Sult1c2a, Fkbp5, Uqcrc2, Kmt2b, Gk, Sult1a1, Dapk1, Wdr13, Spcs3, Selenoh,
Rbis, Slpi, Ghdc, Nat8f3, Rere, Hdac6, Hrk, Tsc22d4, Atp6v0b, Zc3h15-ps3, Akap17a, Ndufb7, Adra1b, Mgat3, Usp2, Acaa2, Cert1, Dnaja2, Ndufb5, Mfn2, Kiaa1191, Vegfa, Psmd6, Bkgd, Clcn1,
Fth1, Tmub1, Sub1, Ptcd3, Sostdc1, Snrpel1, Plpbp, Mgp, Pyroxd2, Hspa8, Timm10, Rps8, Abcb10, Ndufa3, Afg3l2, Mtarc1, Atp6v1a, Asic3, Rbbp6, Nfib, Ndufa5, Cdv3l1, Sert1, Pklr, Rab5if,
Churc1, Rpl35a, Tsen34, Hibadh, Calb1, Ptpn11, Chd1l, Atp6v1c2, Cul3, Katnbl1, Ppp1r1b, Btbd1, Mtmr11, Cth, Adtrp, Umod, Clta, Sypl1, Ppcs, Arl8b, Mrps30, Rpl23, Ndufb11, Stt3b, Sars1,
Chst10, Hprt1, Adh1c, Chmp6, Inmt, Top1, Nnt, HIAT1, Snx5, Uty, Ccng1, Slc25a10, Eif3h, Fxyd2, Ctsh, Pnrc2, Itprid2, Tmed9, Chchd3, Aadat, Etnk1, Trap1, Cpt1b, Perp, Ccnt2,
Golga7, Aldh6a1, Pex11a, Srrm2, Snn, Ppp1r1a, Retsat, Rai14, Rps6, Acadm, Scd2, Pnpla2

Down-regulated or lower (338):
Abhd14a, Abhd14b, Acad8, Acsl4, Acsm2, Acta2, Actl6a, Acy1, Adi1, Adora3, Afg1l, Agxt2, Ahcy, Akr1a1, Alas2, Alb, Anapc11, Anpep, Anxa5, Ap2m1, Apcs, Apoc1, Apoe, Apoo, Arl6ip5,
Arpc1a, Arpin, Aspa, Atp5f1a, Atp5f1c, Atp5f1d, Atp5mc1, Atp5mc2, Atp5pb, Atp5po, Atp6v0e2, Atp6v1c1, Bckdk, Bex3, Bmal1, Bnip3l, Bola3, Bri3, Bsg, Btf3, Btg2, C18h18orf32, C1h11orf58, Calm2, Calm3,
Calml4, Canx, Cavin3, Ccdc12, Ccl2, Ccn2, Cd63, Cd74, Ces1c, Cltrn, Col4a1, Col6a3, Comt, Copb2, Cope, Cops9, Copz1, Cotl1, Cox5a, Cox7b, Cpeb4, Crtap, Crym, Cryz, Csrp1,
Cuta, Cwc27, Cx3cl1, Cxcl12, Cxcl16, Cycs, Cyp2e1, Cyp4a8, Dao, Dcxr, Ddc, Defb1, Degs1, Dek, Depp1, Dgkg, Dio1, Dpp7, Dram2, Dus1l, Dusp3, Dusp7, Echs1, Egf, Ehd1,
Eif2s1, Eif4g2, Eif5, Epcam, Espn, Ethe1, Fahd1, Fahd2a, Fbln5, Fbp1, Fbxw5, Fhl2, Fibp, Flna, Fmo1, Fos, Furin, G0s2, G6pc1, Gadd45a, Gal, Galnt11, Gatm, Gc, Gclc,
Ggh, Glb1, Glod5, Gpx3, Grhpr, Gsr, Gsta2, Gsta3, Gstt3, Guk1, H1f0, Haao, Hao2, Hexa, Hmga2, Hnmt, Hrg, Hspa5, Hspe1, Htra1, Iah1, Idh3g, Igfbp5, Igsf11, Inhbe,
Itm2c, Jun, Khk, Kifc1, Pnp, Lactb2, Lamp1, Laptm4b, Ldhd, LOC302085, LOC685548, Lrp2, Lrpap1, Ltbp4, Manba, Map3k12, Map4k3, Me1, Mgst1, Mpc1, Mpst, Mrfap1, Mrpl15, Mrpl18, Mrpl28,
Mrps23, Mrps24, Msmo1, Msrb1, Nap1l4, Ndel1, Ndrg1, Ndufb8, Nedd4, Nedd8, Nek7, Nit1, Nit2, Nlgn2, Nrep, Nt5e, Nubp1, Nudt16l1, Odc1, Ostf1, P4hb, Pah, Parp16, Pccb, Pcolce,
Pdcd6ip, Pdia3, Pdzd11, Pdzk1ip1, Pecr, Pfdn1, Pgam1, Pgap6, Pgk1, Pgrmc1, Phpt1, Pitpnb, Pkig, Plac8, Plau, Plcg1, Pllp, Pnrc1, Ppp1ca, Ppp1cc, Prc1, Prdx2, Prmt2ip, Prodh2, Prph,
Prpsap2, Prxl2b, Psma5, Psmb3, Psmb7, Psmd4, Psph, PTHR1, Pts, Pttg1ip, Puf60, Rab11a, Rab17, Rab29, Rack1, Rarres2, Rbm8a, RGD1561181, RGD1564906, RGD1565889, Rhcg, Rida, Rin2, Rnf5, Rnpep,
Rpl10, Rpl10a, Rpl12, Rpl32, Rpl39, Rps11, Rps15, Rps19, RT1-Da, S100a4, Samm50, Sar1b, Scnm1, Scoc, Sdhb, Selenbp1, Selenop, Septin2, Serf2, Serp1, Sertad1, Sesn1, Slc16a1, Slc19a1, Slc22a18,
Slc22a2, Slc25a3, Slc25a45, Slc29a3, Slc37a4, Slc3a1, Slc66a2, Slc6a8, Slc7a7, Slco1a1, Snw1, Snx6, Sod1, Sparc, Spp2, Stmn1, Stmp1, Sumo3, Tagln, Tagln2, Tcp1, Tff3, Tgm2, Thada, Thnsl2,
Timcc, Timm13, Timm17a, Tmed2, Tmem126a, Tmem14c, Tmem256, Tmem80, Tmlhe, Tnc, Tnfrsf9, Tollip, Tpcn1, Tpm4, Trim35, Trir, Tsc22d1, Tsen15, Tst, Tuba1b, Tubb4b, Tubb5, Txn1, Txnip, Uap1l1,
Use1, Uso1, Usp3, Vdac2, Vkorc1, Vps25, Vps29, Vrk3, Wdr83os, Ywhah, Zfp36, Zfp36l1, Zfp469
